# sulfadimethoxine-3441

Organism: Homo sapiens
Source: Harmonizome dataset CMAP Signatures of Differentially Expressed Genes for Small Molecules
Set type: small molecule perturbation
Association: gene-small molecule associations by differential expression of gene following small molecule perturbation
Measurement: gene expression by microarray

Increased expression (98):
APPBP2, ARHGAP1, ARHGAP35, ARHGDIG, ARL3, ATM, B3GNT3, BABAM2, C10orf95, CACNB2, CALR, CAPN9, CASP1, CASP2, CCDC69, CDC14A, CDKAL1, CES2, CFLAR, CLGN, CROCC, DDIT3, DDR1-DT, DOC2A, DOCK5,
EML2, FBXO9, FKBP8, FLJ11710, FMOD, GINS4, GLYR1, GPR153, GREB1, H2AX, H4C6, HIPK3, HLA-E, IDI2-AS1, ISG20, KAZALD1, KIF13A, KLHL22, LOC399491, LUZP1, LZTS3, MED18, MIA2, MVK, MYO1E,
NAB2, NEIL1, NME5, NRGN, NUP98, NXPH4, PACS1, PAFAH1B2, PCYT2, PLEC, PLPP3, PLPPR1, PLXNA3, PPP1R9A, PRKCA, PTPRA, RAB3IL1, RABGAP1, RBM5, RCAN1, RECQL5, RGS3, RPAIN, RPS28, RSPH14,
RTEL1, S100A13, SEC24D, SFI1, SLC22A14, SLC35D1, SLC9A8, SREK1IP1, STS, SUZ12P1, TBC1D17, TRA2B, TSC22D2, TSGA10, TTLL5, USP34, UTP25, VASP, VCPIP1, VPS53, YY1, ZBTB48, ZNF286A

Decreased expression (97):
- ARHGAP10 (Rho GTPase activating protein 10)
- ARHGDIB (Rho GDP dissociation inhibitor beta)
- ARL15 (ARF like GTPase 15)
- ARMC7 (armadillo repeat containing 7)
- ATG16L1 (autophagy related 16 like 1)
- ATP13A2 (ATPase cation transporting 13A2)
- ATP8B2 (ATPase phospholipid transporting 8B2)
- AZI2 (5-azacytidine induced 2)
- B4GALNT1 (beta-1,4-N-acetyl-galactosaminyltransferase 1)
- BATF (basic leucine zipper ATF-like transcription factor)
- BCL9 (BCL9 transcription coactivator)
- C14orf93 (chromosome 14 open reading frame 93)
- C5AR2 (complement C5a receptor 2)
- CAMTA2 (calmodulin binding transcription activator 2)
- CAPG (capping actin protein, gelsolin like)
- CASP3 (caspase 3)
- CDKL3 (cyclin dependent kinase like 3)
- CRLF1 (cytokine receptor like factor 1)
- CTC1 (CST telomere replication complex component 1)
- CTNNBIP1 (catenin beta interacting protein 1)
- DHX35 (DEAH-box helicase 35)
- DNM1 (dynamin 1)
- DRC8 (dynein regulatory complex subunit 8)
- EFNA3 (ephrin A3)
- ERMAP (erythroblast membrane associated protein (Scianna blood group))
- EXO5 (exonuclease 5)
- FAM30A (family with sequence similarity 30 member A)
- FKBP1B (FKBP prolyl isomerase 1B)
- FLT4 (fms related receptor tyrosine kinase 4)
- FOXRED2 (FAD dependent oxidoreductase domain containing 2)
- GID4 (GID complex subunit 4 homolog)
- GPRASP1 (G protein-coupled receptor associated sorting protein 1)
- GUCY1B2 (guanylate cyclase 1 soluble subunit beta 2 (pseudogene))
- HGSNAT (heparan-alpha-glucosaminide N-acetyltransferase)
- HINFP (histone H4 transcription factor)
- HIRA (histone cell cycle regulator)
- IGSF1 (immunoglobulin superfamily member 1)
- IL4R (interleukin 4 receptor)
- INPP5B (inositol polyphosphate-5-phosphatase B)
- ITPKB (inositol-trisphosphate 3-kinase B)
- KCNF1 (potassium voltage-gated channel modifier subfamily F member 1)
- KCNK15 (potassium two pore domain channel subfamily K member 15)
- KCTD7 (potassium channel tetramerization domain containing 7)
- KDM7A (lysine demethylase 7A)
- KIAA0319L (KIAA0319 like)
- KREMEN2 (kringle containing transmembrane protein 2)
- LRFN4 (leucine rich repeat and fibronectin type III domain containing 4)
- LRP3 (LDL receptor related protein 3)
- LRP5L (LDL receptor related protein 5 like (pseudogene))
- MAFB (MAF bZIP transcription factor B)
- MARK4 (microtubule affinity regulating kinase 4)
- MRPL52 (mitochondrial ribosomal protein L52)
- MT1H (metallothionein 1H)
- MYO1F (myosin IF)
- NPM3 (nucleophosmin/nucleoplasmin 3)
- NR1H3 (nuclear receptor subfamily 1 group H member 3)
- OSMR (oncostatin M receptor)
- PCDHB8 (protocadherin beta 8)
- PDK1 (pyruvate dehydrogenase kinase 1)
- PDP1 (pyruvate dehydrogenase phosphatase catalytic subunit 1)
- PLEKHM2 (pleckstrin homology and RUN domain containing M2)
- PRPH (peripherin)
- PRRG2 (proline rich and Gla domain 2)
- PTDSS2 (phosphatidylserine synthase 2)
- QSER1 (glutamine and serine rich 1)
- RASAL1 (RAS protein activator like 1)
- RNF123 (ring finger protein 123)
- RNF31 (ring finger protein 31)
- SCML2 (Scm polycomb group protein like 2)
- SEMA4D (semaphorin 4D)
- SLC12A8 (solute carrier family 12 member 8)
- SLC47A1 (solute carrier family 47 member 1)
- SLC8B1 (solute carrier family 8 member B1)
- SNIP1 (Smad nuclear interacting protein 1)
- SOX3 (SRY-box transcription factor 3)
- SPHK1 (sphingosine kinase 1)
- ST3GAL5 (ST3 beta-galactoside alpha-2,3-sialyltransferase 5)
- STARD13 (StAR related lipid transfer domain containing 13)
- STEEP1 (STING1 ER exit protein 1)
- SUN2 (Sad1 and UNC84 domain containing 2)
- TAGLN (transgelin)
- TAP1 (transporter 1, ATP binding cassette subfamily B member)
- TM6SF1 (transmembrane 6 superfamily member 1)
- TMC5 (transmembrane channel like 5)
- TMSB15A (thymosin beta 15A)
- TNS2 (tensin 2)
- TUBA3C (tubulin alpha 3c)
- USP20 (ubiquitin specific peptidase 20)
- USP5 (ubiquitin specific peptidase 5)
- VAX2 (ventral anterior homeobox 2)
- XYLT2 (xylosyltransferase 2)
- ZBTB39 (zinc finger and BTB domain containing 39)
- ZMYM3 (zinc finger MYM-type containing 3)
- ZNF134 (zinc finger protein 134)
- ZNF442 (zinc finger protein 442)
- ZNF532 (zinc finger protein 532)
- ZSCAN2 (zinc finger and SCAN domain containing 2)
